Genes Changed In dSPNs Of zQ175DN Vs WT PMID32681824
Homo sapiens, Enrichr library HDSigDB Human 2021

Study: PMID:32681824
Set type: gene signatures collected for Huntington's disease research
Resource: https://www.hdinhd.org/

Genes (625):
ABAT, ABI1, ABI2, ABLIM1, ABLIM2, ACAP2, ACTN2, ACVR1, ACYP2, ADAM23, ADARB2, ADCY5, ADCY9, ADGRB1, ADGRL3, AFF3, AGBL4, AGO4, AHI1, AKAP8L, AKAP9, ALCAM, ANK2, ANKRD13A, ANKRD33B,
ANKS1B, ANO3, ANO4, AP2B1, AREL1, ARGLU1, ARHGAP10, ARHGAP20, ARHGAP32, ARHGAP33, ARID3B, ARID5B, ARL15, ARPP19, ARPP21, ARSB, ASIC2, ASTN2, ATF6, ATP1A3, ATP2A2, ATP2B1, ATP6V0B, ATP6V1H, ATP9A,
ATXN1, ATXN7L1, AUTS2, B3GALT1, BAIAP2, BAZ2B, BCL11A, BCL11B, BCL2, BCR, BICD1, BRAF, BRINP3, BTAF1, C2CD5, C8orf44-SGK3, CA11, CA12, CACNA1A, CACNA1C, CACNA1D, CACNA1E, CACNA2D3, CACNB2, CACNG3,
CACNG4, CALM2, CALM3, CAMK1D, CAMK2A, CAMK2B, CAMK4, CAMKK2, CAMKV, CAMTA1, CAP1, CAP2, CBX4, CCDC88C, CCNT2, CDH11, CDH12, CDH18, CDH4, CDH8, CDH9, CDK14, CDK17, CDKL5, CELF1,
CELF2, CELF3, CELF4, CELF5, CHD2, CHD9, CHN1, CHST11, CHSY3, CKB, CLVS1, CMIP, CNKSR2, CNR1, CNTN4, CNTN5, CNTN6, CNTNAP3, CNTNAP3B, CNTNAP3C, CNTNAP5, COBL, COCH, COL25A1, CORO2B,
CRACDL, CROCC, CSMD2, CSMD3, CTTNBP2, CX3CL1, CYFIP2, CYLD, DAB1, DACH1, DCC, DCLK1, DGKB, DGKG, DGKH, DIAPH2, DIP2B, DIP2C, DLC1, DLG2, DLG4, DLGAP2, DLGAP3, DMD, DMTN,
DNAAF9, DNAJC1, DNAJC6, DNMT3A, DOCK4, DOK6, DPP10, DPY19L3, DRD1, DSCAML1, DYNC1I1, EBF1, EDIL3, EEFSEC, EFR3B, EGFEM1P, EHBP1, EIF4G3, ELAPOR1, ELMO1, ELMOD1, EML5, ENAH, EPB41L1, EPHA6,
EPHA7, ERBB4, ERC2, ESRRG, ETNK1, ETV5, EXOC6B, FAM110B, FAM184B, FCHO1, FGF14, FNBP1L, FOXN3, FOXO1, FOXP1, FRMD4A, FRMD4B, FRMD5, FSTL5, FUS, GAB2, GAB4, GABRA4, GABRB2, GABRD,
GALNT16, GALNT17, GALNT18, GAREM1, GARNL3, GLI3, GMDS, GNAL, GNAO1, GNB5, GNG7, GPC6, GPM6A, GPM6B, GPR137C, GPR149, GPR158, GPR63, GPRASP1, GREB1L, GRIA1, GRIA2, GRIA3, GRIA4, GRID1,
GRIK2, GRIN2B, GRIP1, GRM1, GRM3, GRM5, GRM7, GRM8, GSG1L, GSK3B, HCN1, HECW1, HECW2, HIVEP2, HIVEP3, HOMER1, HS2ST1, HS6ST3, HSPA4, HTR2C, ICAM5, IGSF11, IGSF9B, IL1RAPL1, ILDR2,
IMPG1, INF2, INPP4A, IQGAP2, ITGA9, ITPKA, ITPR1, JAK2, JAKMIP1, JARID2, JCAD, JMJD1C, KALRN, KCNAB1, KCND2, KCNH1, KCNH4, KCNH7, KCNIP2, KCNIP3, KCNIP4, KCNK2, KCNQ5, KCTD1, KCTD16,
KCTD17, KCTD8, KDM3A, KDM7A, KHDRBS2, KIAA0232, KIAA0825, KIAA1549L, KIF26B, KIF5A, KLF12, KLHL2, LDB2, LDLRAD4, LHFPL3, LMO2, LMO3, LMO7, LMTK2, LPP, LRFN2, LRP1B, LRRC7, LRRK2, LRRTM4,
LSAMP, LZTS1, LZTS3, MAGI1, MAGI2, MAN1A1, MAN1A2, MAN2A1, MAP7, MAPK1, MAPK4, MARK2, MATK, MBNL1, MBNL2, MBTD1, MDGA2, MDK, MEIS1, MEIS2, MGAT4C, MGLL, MINK1, MLLT3, MMP16,
MT-ATP6, MT-CO1, MT-CO2, MT-CO3, MTCL1, MYO5A, MYT1L, NAGK, NBEA, NCAM2, NCKAP1, NDFIP2, NDRG4, NEBL, NEDD4L, NEGR1, NELL2, NETO1, NETO2, NEXN, NGEF, NIN, NLGN1, NOVA2, NPAS2,
NPAS3, NPTN, NR3C2, NRG1, NRG3, NRXN1, NTRK2, NTRK3, OLFM3, ONECUT2, OPCML, OSBP2, OSBPL10, OSBPL8, OTUD7A, P4HA1, PARD3, PBX1, PCDH10, PCDH11X, PCDH11Y, PCDH7, PCDH9, PCMTD1, PCP4,
PCSK2, PDE10A, PDE1B, PDE1C, PDE4A, PDE4DIP, PDE7B, PDE8A, PDE8B, PDZD2, PDZD4, PDZRN4, PELI1, PENK, PER1, PER2, PFKFB3, PHACTR1, PHEX, PHF24, PIAS1, PID1, PITPNC1, PKIG, PLCB1,
PLD5, PLEKHM3, PLK2, PLP1, PLPPR5, PLXNA2, PMEPA1, PNISR, POLR2A, POU6F2, PPFIA2, PPP1R16B, PPP1R1A, PPP1R1B, PPP1R9A, PPP2R2A, PPP2R3A, PPP3CA, PPP4R4, PRELID3A, PRICKLE1, PRICKLE2, PRKAR1B, PRKCB, PRKD1,
PSD3, PSIP1, PTCH1, PTCHD4, PTK2B, PTN, PTPN11, PTPN5, PTPRD, PTPRN, PTPRN2, PTPRT, R3HDM1, RAB3C, RALGAPA2, RALGPS1, RALGPS2, RALYL, RANBP2, RAP1GAP, RAPGEF4, RARB, RASAL2, RASGEF1A, RASGRP2,
RBFOX1, RBFOX2, RBFOX3, RBM25, RCAN2, RELN, RERG, RGS11, RGS17, RGS20, RGS7, RGS7BP, RGS9, RHOBTB2, RIC8B, RIMBP2, RIPOR2, RNF112, RNF144A, RNF150, RNF180, RNF207, ROBO1, ROCK2, ROR1,
RPS6KA5, RUNX2, RYR1, RYR2, RYR3, SAMD5, SCAMP1, SCAPER, SCN3A, SCN4B, SCN9A, SEC14L1, SEMA6D, SERPINE2, SETBP1, SEZ6, SFMBT2, SFPQ, SGCD, SGCZ, SGK1, SGK3, SGSM1, SGSM2, SH3KBP1,
SH3RF2, SHC3, SHISA9, SIK2, SIK3, SIPA1L1, SLC22A23, SLC24A2, SLC25A25, SLC2A13, SLC4A10, SLC4A4, SLC6A6, SLC8A3, SLC9A9, SLMAP, SMAD3, SMAD4, SMAP2, SMG5, SMYD3, SNCA, SNRPN, SNTB2, SNTG2,
SNURF, SNX25, SORBS1, SORBS2, SORCS2, SPATA13, SPOCK3, SPRED1, SPRED2, SPTBN1, SRGAP1, SRGAP3, SRPK1, SRRM4, SRRT, SRSF7, SSBP4, ST6GALNAC5, STAG1, STK32A, STMN2, STOX2, STRIP2, STRN, STXBP5L,
STXBP6, SVOP, SYN3, SYNDIG1, SYNPO2, SYP, SYT1, SYT6, TACC1, TBC1D4, TBC1D8, TCAF1, TCF4, TENM1, TENM3, TESC, TGFA, THRB, THSD7A, TLE4, TLK1, TMEFF2, TMEM117, TMEM178B, TMEM191B,
TMEM191C, TNIK, TNR, TNRC6B, TOMM70, TOX, TPM1, TRAIP, TRANK1, TRIM9, TRPC7, TSPAN7, TTC14, TTC3, TTC8, TTLL11, TTR, TTYH1, TUSC3, UBASH3B, UBE3A, UBN2, UNC13A, UNC13C, UNC79,
UPP2, USP29, UST, UXS1, VAV3, VCL, VMP1, VRK1, VSNL1, VTI1B, WDFY3, WIPF3, WWC1, XPR1, YPEL2, ZBTB20, ZC3H12C, ZDHHC14, ZEB1, ZFHX3, ZFYVE28, ZMAT4, ZMYND8, ZNF385B, ZNRF1
